Set: TMSB10
Species: Homo sapiens
Database: Harmonizome dataset CM4AI KOLF21J CRISPRi Gene Perturbation Atlas
Description: thymosin beta 10.  (NCBI Entrez Gene Database, 9168)
Set type: gene perturbation
Association: gene-gene perturbation associations by differential expression of gene A following perturbation of gene B
Measurement: gene expression by RNA-seq

Increased expression (207):
TMPRSS11F, PCDHB1, TMEM151A, KRTAP21-1, PNMA5, SIRPB1, TMEM171, SIGLEC7, XCL1, DNASE1L2, PPBP, RAI2, HMGCLL1, TNFRSF13B, ARID3C, ASB15, SLC6A7, SLC6A2, MS4A4A, OR52H1, SLC30A2, TAL1, C11orf87, ACOT12, PRG2,
ASCL1, IL17B, OR51I2, CDCP2, NKPD1, MMP13, CRYGA, SPINK14, S100A1, ARSI, C1orf141, KCNIP3, CRX, OCSTAMP, DLX4, PHYHIPL, GMNC, ANXA8, SLC38A12, GK3, ERVW-1, YIPF7, AANAT, MGAM, CXCL13,
LOC122455340, IMPG1, MINAR2, CFAP157, SEPTIN12, LRTM3, SPMIP10, SPATA31H1, SMIM35, GLYATL1B, CLEC20A, CFAP276, ARMH2, UGT2B7, DYNLRB2, GATA4, SCN10A, C3orf80, PTGDR2, CLDN5, PCDHB11, CAPN14, DPF3, HBA2, MSX2,
PGC, C1QTNF1, ASIC3, WNT9B, FRK, PLEK2, SAMD15, TSPO2, BARX2, S100B, MCEMP1, CHIA, F2RL2, IL19, TEKT2, AKR1B15, EGR3, C20orf144, LRRC46, CYP24A1, CRYBB2, TBX1, C8G, ALAS2, NIM1K,
MRLN, SLC11A1, HMGCS2, CAMK2A, CPA2, KLHL41, C2orf66, CYSLTR1, PCDHGA3, CYP2C18, EHF, MRAP, RBMXL2, KCNC2, SPEF1, ITGB2, PSORS1C1, SERPINB3, SLC51B, LRRN4, TRPM2, VTCN1, TTC24, DRC1, NAT16,
DUOXA1, VAX2, TYR, FCRL2, GDPD3, HSPB2, SIGLEC11, GPR68, GPC6, CAPSL, SLN, C5AR2, TMEM86A, BCL9, GALNT9, PVALEF, PM20D1, SNX22, SLC35C1, INF2, ZNF473, POLG2, EVA1C, EXTL3, GALK1,
PALM3, PCDHGB7, EXOSC6, BCHE, PARG, CUX2, HSD11B2, CPN1, CGREF1, IVD, TUBGCP3, CSMD1, PRKD1, PKNOX2, ALG9, MRPS35, RETREG3, TRAPPC1, CDH26, EZR, MDGA2, KRTCAP3, AMBP, GOLGA6L4, TMOD4,
TIRAP, PHETA1, TAS2R30, TEX9, HELZ, TMEM185B, C4orf51, LIN7A, RIC1, TRAF5, NPTX1, ZNF276, NDUFA13, ORMDL2, SESN3, AFF1, OLFML2A, RNF24, NPAS3, JADE3, STAMBP, HIVEP2, DEPDC1, ENO2, EIF4ENIF1,
EPB41L3, RPS6KA5, RRP7A, MID1, WIPF2, RMI2, EDEM1

Decreased expression (120):
PDK2, CDC20B, DNAH12, SMKR1, RSAD2, SH2D7, DCAF12L1, CXCL2, TMSB10, RGPD6, SLC30A10, GPR183, TMC8, OVCH1, LCN15, CYP3A43, POPDC2, MRPL53, ZEB2, ACP7, GOLGA6L7, BGN, ADPRHL1, LECT2, SEMA3G,
H4C12, SLCO2B1, LRRC19, IFIT1, DNAI2, C2CD4B, FAM209B, LBHD1, FAM177B, ANGPT4, TNMD, ZSCAN31, FAM174A, SLC9A1, ZNF146, NINJ2, HMGN1, CORO2A, SLC37A4, CLDN1, ERI3, PHOSPHO2, DGAT2, MACO1, NR4A2,
AKAP3, NBPF10, TM4SF18, TNNC1, OLFM3, RPS3A, SECISBP2, H2AC14, CAND1, NOCT, VAMP5, SDC3, POLR3F, ISY1, ZZEF1, PPHLN1, GPR82, RPS15, DOC2B, RGPD8, HPCA, LDAF1, NOS1, NOB1, SDHB,
IER5L, C16orf89, DERL1, DDX39A, DHRS12, TERF2, RHOB, MFSD2A, F8A1, FAM193A, BCL2L10, VASH1, DYNC1I2, FAM133A, C16orf86, H3C1, COL4A1, FMO1, HDHD3, MMGT1, SLC4A10, MAP3K4, TPD52L1, SMAD4, NMNAT3,
NME1, ZCCHC3, ADI1, ATP6V1D, MTF2, ACOX3, SLC12A8, HTR7, HACL1, KIF20B, DDHD1, SDK2, APLF, CDKN3, ALKBH4, CLDN6, CNEP1R1, TSTD2, NAGPA, ADAM23
